BRD-A55722685
Homo sapiens, Harmonizome dataset LINCS L1000 CMAP Chemical Perturbation Consensus Signatures

Set type: small molecule perturbation
Association: gene-small molecule associations by differential expression of gene following small molecule perturbation
Measurement: gene expression by L1000 assay

Increased expression (231):
ATG3 ASCC3 INSL3 PRKACA SLC35A5 LIMK2 ATP10B MRPS10 TCP11 UBE2J1 DPYSL3 CHRM3 CALB1 AMIGO2 PEX5L PDHA2 FUT1 NR1H2 EFCAB14 CETN3 CDC42EP3 KCNMB2 UFM1 MEST AGGF1
PID1 ADH5 KLK10 NR1I3 EBI3 FHOD3 AADAC STXBP5L ATRNL1 CEP63 TSHZ2 LRRC8D CLDN1 IL36G IL15 CAPZA1 KNG1 MED20 GADD45A LILRA1 RAD17 MTERF3 ACTL7A ST7L KLK11
PSMD5 TACO1 PLAAT3 MTREX PSTPIP2 CYP3A7 MKKS CDH8 GPR22 RRP15 ATP5PB GBP1 MCF2 AOAH RNF43 AOX1 AQP9 ACTL6A TES PLXNC1 NEFH FUT8 NECTIN3 BCAT2 AFDN-DT
TASL SUCLA2 PIWIL2 STK10 GCNT4 TFAP2A SLAMF7 PAK1IP1 CCDC134 CLIC5 RPL30 CYP17A1 ANXA9 TRAPPC8 MIA3 CDC14A CAMSAP2 ELAVL2 CFTR APCS CYP4F2 SOS2 PRPH2 BRDT MYH4
BCHE RTN2 LMNB1 SMCP TAF2 OTUD4 UBQLN3 MROH7 VNN2 HTR2A TRA2B PRND OR2J2 TNFSF4 GPSM2 RABIF TAF11 NCKIPSD PLG G6PC1 UBE3B KCNB2 HOXD3 CYP39A1 WT1-AS
INTS7 USP32P2 CFHR4 ZBED2 FAM30A RTF1 UQCRB LECT2 TTTY15 GATA4 CRHBP CACNA2D3 THOC7 SEMA3C TBCCD1 SRY NEDD4 N4BP1 FBXW2 CLSPN DPEP1 FAT2 MRPL2 TH SMAD3
DDX4 HAO1 ACSBG2 REEP1 SLCO1B3 PRR15L ADAM30 AGL AFM ADAM23 FPR2 YTHDC2 PRM2 ACP3 PPP1CB CYP4B1 NAT8B IDO1 ITIH1 ANGPTL3 SNX7 RSPH6A SLCO1B1 UPB1 PMS2P4
OXCT2 PCYOX1L ODF1 EIF1AY FABP1 C7 NDUFAF1 C8B BAZ2B HPR NRG1 DHODH RTRAF UGT2B4 RAP1B USP46 GAS8-AS1 SLITRK5 WDR3 DPYD SEH1L EIF2S1 CFHR2 CELP EIF3J
ATP11B WDR7 UPK3B ALLC F9 ATP8A2 FETUB NACA4P TLR7 ACTN3 SMYD3 LILRB2 DOCK4 ZNF813 TRIM22 ZGPAT TAF1A ARHGAP28 LPAL2 H2AZ2 FOXA2 ACSL1 GRM8 CTSF PSMD7
TBXAS1 RBM8A OTC INHBB USP32 KCNA1

Decreased expression (146):
- SLC16A6 (solute carrier family 16 member 6)
- MSX1 (msh homeobox 1)
- CIB1 (calcium and integrin binding 1)
- IQCK (IQ motif containing K)
- ZNF280A (zinc finger protein 280A)
- PIERCE1 (piercer of microtubule wall 1)
- CA8 (carbonic anhydrase 8 (inactive))
- SERTAD3 (SERTA domain containing 3)
- GRIA2 (glutamate ionotropic receptor AMPA type subunit 2)
- MCOLN3 (mucolipin TRP cation channel 3)
- GALNT12 (polypeptide N-acetylgalactosaminyltransferase 12)
- MED17 (mediator complex subunit 17)
- APOE (apolipoprotein E)
- SULT1A2 (sulfotransferase family 1A member 2)
- FMOD (fibromodulin)
- CRIP1 (cysteine rich protein 1)
- PLEKHB1 (pleckstrin homology domain containing B1)
- PPP1R3C (protein phosphatase 1 regulatory subunit 3C)
- TRAK1 (trafficking kinesin protein 1)
- PSD3 (pleckstrin and Sec7 domain containing 3)
- CAPN9 (calpain 9)
- ACVR2B (activin A receptor type 2B)
- CCNJ (cyclin J)
- PDCD6 (programmed cell death 6)
- TENT5A (terminal nucleotidyltransferase 5A)
- WBP1L (WW domain binding protein 1 like)
- PDXDC1 (pyridoxal dependent decarboxylase domain containing 1)
- HMGA2 (high mobility group AT-hook 2)
- CYBA (cytochrome b-245 alpha chain)
- TRRAP (transformation/transcription domain associated protein)
- PCNT (pericentrin)
- CCDC92 (coiled-coil domain containing 92)
- F13A1 (coagulation factor XIII A chain)
- MYOC (myocilin)
- UBA52 (ubiquitin A-52 residue ribosomal protein fusion product 1)
- COL9A3 (collagen type IX alpha 3 chain)
- DNAJC10 (DnaJ heat shock protein family (Hsp40) member C10)
- DIP2C (DIP2 acetate--CoA ligase C (putative))
- AHCYL2 (adenosylhomocysteinase like 2)
- SOD1 (superoxide dismutase 1)
- RETREG1 (reticulophagy regulator 1)
- NUDT18 (nudix hydrolase 18)
- UCHL1 (ubiquitin C-terminal hydrolase L1)
- STK39 (serine/threonine kinase 39)
- MREG (melanoregulin)
- NMB (neuromedin B)
- PLA2G10 (phospholipase A2 group X)
- FARP1 (FERM, ARH/RhoGEF and pleckstrin domain protein 1)
- RAMP3 (receptor activity modifying protein 3)
- CREBZF (CREB/ATF bZIP transcription factor)
- TMEM135 (transmembrane protein 135)
- AHSA1 (activator of HSP90 ATPase activity 1)
- COL11A2 (collagen type XI alpha 2 chain)
- STK24 (serine/threonine kinase 24)
- A2M (alpha-2-macroglobulin)
- CCL17 (C-C motif chemokine ligand 17)
- LRBA (LPS responsive beige-like anchor protein)
- SLC22A5 (solute carrier family 22 member 5)
- SLC2A11 (solute carrier family 2 member 11)
- SLCO2A1 (solute carrier organic anion transporter family member 2A1)
- FOXC1 (forkhead box C1)
- DNMBP (dynamin binding protein)
- SCAF4 (SR-related CTD associated factor 4)
- TCTN3 (tectonic family member 3)
- RNFT2 (ring finger protein, transmembrane 2)
- ZNF43 (zinc finger protein 43)
- NINL (ninein like)
- ACACA (acetyl-CoA carboxylase alpha)
- TCTN1 (tectonic family member 1)
- HRK (harakiri, BCL2 interacting protein)
- TACC2 (transforming acidic coiled-coil containing protein 2)
- NFKBIA (NFKB inhibitor alpha)
- RHOF (ras homolog family member F, filopodia associated)
- WDR19 (WD repeat domain 19)
- PGD (phosphogluconate dehydrogenase)
- DUSP10 (dual specificity phosphatase 10)
- KAZALD1 (Kazal type serine peptidase inhibitor domain 1)
- CPED1 (cadherin like and PC-esterase domain containing 1)
- DLX2 (distal-less homeobox 2)
- MIA (MIA SH3 domain containing)
- MGP (matrix Gla protein)
- RAMP1 (receptor activity modifying protein 1)
- POR (cytochrome p450 oxidoreductase)
- ATP6V1F (ATPase H+ transporting V1 subunit F)
- TOX3 (TOX high mobility group box family member 3)
- BCR (BCR activator of RhoGEF and GTPase)
- CATSPERB (catsper channel auxiliary subunit beta)
- RPL36AL (ribosomal protein L36a like)
- DHRS2 (dehydrogenase/reductase 2)
- TRPV2 (transient receptor potential cation channel subfamily V member 2)
- ISG20 (interferon stimulated exonuclease gene 20)
- CPE (carboxypeptidase E)
- TMEM243 (transmembrane protein 243)
- CPD (carboxypeptidase D)
- PDIA4 (protein disulfide isomerase family A member 4)
- LRP5L (LDL receptor related protein 5 like (pseudogene))
- LONRF3 (LON peptidase N-terminal domain and ring finger 3)
- REPS1 (RALBP1 associated Eps domain containing 1)
- SLC4A4 (solute carrier family 4 member 4)
- EP400 (E1A binding protein p400)
- MUC5AC (mucin 5AC, oligomeric mucus/gel-forming)
- SEC24B (SEC24 homolog B, COPII component)
- COXFA4L2 (cytochrome c oxidase hypoxia associated subunit FA4L2)
- PSMB4 (proteasome 20S subunit beta 4)
- AGTR2 (angiotensin II receptor type 2)
- IKBKE (inhibitor of nuclear factor kappa B kinase subunit epsilon)
- TMEM43 (transmembrane protein 43)
- PDK3 (pyruvate dehydrogenase kinase 3)
- KCNE4 (potassium voltage-gated channel subfamily E regulatory subunit 4)
- ADTRP (androgen dependent TFPI regulating protein)
- CRYL1 (crystallin lambda 1)
- CAPG (capping actin protein, gelsolin like)
- DCP1A (decapping mRNA 1A)
- SIM1 (SIM bHLH transcription factor 1)
- AKR1B10 (aldo-keto reductase family 1 member B10)
- ATP6V0E2 (ATPase H+ transporting V0 subunit e2)
- ACO1 (aconitase 1)
- LTF (lactotransferrin)
- APLP2 (amyloid beta precursor like protein 2)
- IFT52 (intraflagellar transport 52)
- SULT1A1 (sulfotransferase family 1A member 1)
- SNTA1 (syntrophin alpha 1)
- EMP3 (epithelial membrane protein 3 (MAM blood group))
- PLCH1 (phospholipase C eta 1)
- AKR1B1 (aldo-keto reductase family 1 member B)
- PTPRM (protein tyrosine phosphatase receptor type M)
- PTER (phosphotriesterase related)
- PSCA (prostate stem cell antigen)
- KLF9 (KLF transcription factor 9)
- SLCO1C1 (solute carrier organic anion transporter family member 1C1)
- COLGALT2 (collagen beta(1-O)galactosyltransferase 2)
- S100P (S100 calcium binding protein P)
- SLC26A10P (solute carrier family 26 member 10, pseudogene)
- USP11 (ubiquitin specific peptidase 11)
- DDIT4 (DNA damage inducible transcript 4)
- HNRNPA1 (heterogeneous nuclear ribonucleoprotein A1)
- CS (citrate synthase)
- SLC9A5 (solute carrier family 9 member A5)
- TCEAL9 (transcription elongation factor A like 9)
- CT55 (cancer/testis antigen 55)
- LRP2 (LDL receptor related protein 2)
- TRPC4AP (transient receptor potential cation channel subfamily C member 4 associated protein)
- ITPR1 (inositol 1,4,5-trisphosphate receptor type 1)
- SMAD7 (SMAD family member 7)
- GLA (galactosidase alpha)
- FGFR1 (fibroblast growth factor receptor 1)
